Organism: Homo sapiens
Source: Enrichr library RummaGEO DrugPerturbations 2025
Set type: genes differentially expressed after treatment with a drug or compound
Resource: https://rummageo.com/

Up-regulated or higher (1061):
A2M, ABCA3, ABCD4, ABCG2, ABI3, ABLIM1, ABLIM3, ABTB3, ACE, ACKR3, ACSL5, ACSM3, ACSS1, ACSS3, ACTG2, ACVRL1, ADA2, ADAM23, ADAM33, ADAMTS18, ADAMTS2, ADAMTS9, ADAMTSL1, ADAP2, ADCY4,
ADGRF5, ADGRG1, ADORA2A, ADRB2, ADSS2, AFAP1L1, AFAP1L2, AFF3, AGAP9, AHRR, AIF1L, AK5, AKR1C2, ALAS1, ALDH1A1, ALDH2, ANGPT2, ANGPTL2, ANK1, ANKH, ANKLE1, ANKRD10, ANKRD13A, ANO2, AP1S2,
AP3M2, APBA1, APBA2, APLN, APOL1, APOL3, APP, APPL2, ARHGAP17, ARHGAP27, ARHGAP28, ARHGAP4, ARHGAP45, ARHGEF10L, ARHGEF15, ARHGEF2, ARHGEF6, ARL4A, ARL4D, ARMCX2, ARRB1, ART5, ASGR1, ASIC2, ASRGL1,
ATL1, ATP1B1, ATP8A1, ATXN2L, BAALC, BACE2, BAHCC1, BATF3, BCAM, BCL11B, BCL6B, BMERB1, BMF, BMX, BTG1, BTG2, C12orf71, C12orf75, C14orf132, C1orf115, C1orf54, C1QTNF3, C1QTNF5, C1QTNF6, C22orf15,
C4orf46, CA4, CAB39L, CADM4, CADPS, CALB2, CALCRL, CALHM4, CAMK2D, CAMKK2, CAPN11, CAPN2, CARD16, CARD8, CASP10, CASP4, CAV1, CAVIN2, CBX1, CBX2, CCDC102B, CCDC149, CCDC178, CCDC181, CCDC198,
CCDC3, CCDC34, CCDC69, CCDC71L, CCDC92, CCL14, CCM2L, CCND2, CCZ1B, CD163L1, CD248, CD34, CD40, CD44, CD82, CD9, CD93, CDC14A, CDC50B, CDCA7, CDCP1, CDH13, CDH5, CDIN1, CDIP1,
CDK15, CDK2, CEACAM21, CENPH, CENPO, CEP89, CETN2, CETP, CFI, CGNL1, CHD3, CHN1, CHRM2, CHST1, CHST15, CHST2, CKB, CLDN11, CLDN5, CLDN7, CLEC14A, CLEC1A, CLEC1B, CLIP2, CLIP3,
CLSTN3, CLU, CMIP, CMPK2, CNKSR3, CNOT12, COL15A1, COL18A1, COL27A1, COL5A3, COL6A1, COL6A2, COL7A1, COL9A2, COLEC12, CORO2B, CPNE1, CPNE5, CPT1C, CPXM1, CRACD, CRAT, CREG2, CRISPLD2, CRTAC1,
CSF2RB, CSGALNACT1, CSPG4, CTBP2, CTHRC1, CTNNAL1, CTNNBIP1, CTPS2, CTSB, CTSS, CTTNBP2, CXCL3, CXCR4, CYP1A1, CYP27A1, CYTL1, CYYR1, DAB2IP, DACH2, DBNDD2, DCC, DCHS1, DCLK2, DDX11, DENND3,
DEPP1, DHCR24, DIPK2B, DIRAS1, DIRAS3, DKK3, DLGAP5, DLL4, DMPK, DMTN, DNAJB5, DNALI1, DOT1L, DPEP2, DPF3, DRD1, DSC3, DSCAM, DTNA, DTWD1, DUSP10, DUSP4, DUSP5, DUSP6, DYRK3,
DYSF, EBF4, ECM1, EDNRA, EDNRB, EFNA1, EFNB3, EFS, EHD2, EHD3, ELAPOR2, ELFN1, ELFN2, ELMO1, EMCN, EML1, EMP1, EMP2, ENDOV, ENPP1, EPHA4, EPHB2, EPHB4, EREG, ERG,
ESAM, ESM1, ETV1, EVA1A, EXOC3L1, EXOC3L2, EXOC6, EYA4, F11R, F2RL3, FABP3, FABP5, FADS2, FAM107A, FAM107B, FAM124A, FAM124B, FAM13A, FAM162B, FAM171A2, FAM180A, FAM20C, FAM241A, FAM78A, FAM89A,
FAXDC2, FBLN1, FBP1, FBXL7, FCGR2B, FCHSD2, FDFT1, FGD5, FGF16, FGFR1, FILIP1, FLCN, FLRT3, FLT1, FLT4, FLYWCH1, FMN1, FMN2, FMOD, FOLH1, FOSL1, FOXD1, FOXF1, FOXF2, FOXL1,
FOXM1, FOXP1, FOXP2, FRMD4B, FRY, FSD1, FST, FYN, FZD1, FZD2, FZD7, G0S2, GAA, GABBR1, GABPB1, GABRP, GALNT18, GALNT6, GALNT8, GBP2, GBP4, GBX2, GCNT2, GDE1, GDF11,
GDF5, GDPD5, GFOD2, GFPT2, GIMAP1, GIMAP1-GIMAP5, GIMAP2, GIMAP4, GIMAP5, GIMAP6, GIMAP7, GIMAP8, GIPC2, GIPC3, GJA4, GJA5, GLCCI1, GLIS1, GLUL, GMFG, GMNN, GNA14, GNG2, GOLGA6L9, GPC1,
GPC6, GPIHBP1, GPM6B, GPR12, GPR146, GPR161, GPR162, GPR37, GPRIN1, GPSM1, GPX3, GRAP, GRK5, GSDMC, H1-0, HAS2, HDAC5, HECW2, HERC6, HEY1, HEY2, HEYL, HID1, HIP1R, HLA-B,
HLA-DRB1, HLA-E, HMGA1, HMOX1, HOMER2, HOPX, HOXA10, HOXA11, HOXA2, HOXA4, HOXA5, HOXA6, HOXA7, HOXA9, HOXB3, HOXB4, HOXB5, HOXB6, HOXB8, HR, HRH2, HS3ST3A1, HS3ST3B1, HTATSF1, HTR7,
HTRA1, HTRA3, HYAL2, ICA1, ICAM2, ID2, IFIH1, IFT122, IFT57, IGFBP2, IL15RA, IL16, IL18R1, IL32, IL33, IL33R, IL3RA, IL7R, INHBB, INKA2, INPP5D, INSC, INSIG1, IQSEC3, IRAK2,
ITGA10, ITGA3, ITGA5, ITGA6, ITGA8, ITPKB, ITPR3, ITPRIPL1, JAG2, JAKMIP2, JAM2, KALRN, KANK3, KAZN, KCNE3, KCNF1, KCNH8, KCNJ2, KCNK2, KCNMA1, KCNN2, KCTD15, KHDRBS2, KIAA0040, KIAA0319,
KIAA0513, KIF17, KIF21B, KIF26A, KIF2C, KIF7, KIRREL3, KITLG, KLHL10, KLHL6, KLRG1, KRT80, LAMA4, LAMB3, LAPTM5, LAYN, LCP2, LDB2, LGALS9, LGALSL, LGI2, LHFPL6, LHX6, LIMCH1, LIN7A,
LLGL1, LMBR1, LMNB1, LMNB2, LMO2, LMO4, LOXL2, LPAR1, LPAR6, LPCAT4, LPL, LRATD1, LRFN5, LRRC1, LRRC17, LRRC20, LRRC32, LRRC36, LRRC55, LRRC70, LRRN1, LTBP1, LTBP4, LURAP1L, LY6K,
LYPD6, LYVE1, LZTS1, LZTS2, MAF, MAGED4, MALL, MAN1C1, MAP2K6, MAP3K3, MAP4K2, MARCKSL1, MASTL, MB21D2, MCAM, MCM7, MCTP1, MDK, MEAK7, MEIS1, MEIS2, MERTK, METTL9, MEX3A, MEX3D,
MFGE8, MFNG, MFSD2A, MGAT4A, MGP, MINDY4, MLPH, MMP1, MMP10, MMP17, MMRN1, MMRN2, MOB3C, MOXD1, MPP3, MPZL2, MRAP2, MRC1, MREG, MRGPRF, MSANTD3, MSMP, MT1M, MTIF3, MTSS1,
MTSS2, MTUS1, MXRA8, MYL5, MYLK, MYO1D, MYO5C, MYO9B, MYZAP, N4BP3, NAB2, NACAD, NALF1, NAMPT, NANOS3, NASP, NATD1, NCK2, NDN, NDP, NDRG1, NDRG4, NECTIN1, NEK3, NEO1,
NETO2, NEURL1B, NFATC2, NFIL3, NINL, NIPSNAP2, NKX6-1, NLGN2, NLRP1, NMT2, NNAT, NOG, NOSTRIN, NOTCH2NLR, NOTCH3, NOTCH4, NOVA2, NPBWR1, NPIPB11, NPR1, NPRL3, NR1D1, NR1D2, NR2F2, NR5A2,
NRARP, NRG1, NRN1, NRROS, NT5E, NTF3, NTNG2, NTSR1, NUAK2, NUDT10, NUDT4, NUDT4B, NUP107, NXN, OAF, OCA2, OLFM2, OLFML2B, ORAI2, OSBP2, OSBPL5, OSR1, PALD1, PALM, PAMR1,
PAQR5, PAX9, PBK, PBX2, PBXIP1, PCDH1, PCDH12, PCDH18, PCDH7, PCDHGB7, PCDHGC3, PCSK9, PDE2A, PDE3B, PDE4B, PDE7B, PDGFRB, PDK3, PDK4, PDPK1, PDZRN3, PECAM1, PEX6, PFKFB3, PFKFB4,
PGAP4, PGF, PHEX, PIK3C2B, PIK3CG, PIM3, PITPNC1, PITPNM3, PKIG, PKN1, PLA2G4C, PLAU, PLAUR, PLCB1, PLCB2, PLCD3, PLCG2, PLEKHG1, PLEKHG4, PLEKHG4B, PLIN2, PLLP, PLPP3, PLPPR4, PLPPR5,
PLVAP, PLXNA4, PMAIP1, PNPLA6, POLD3, POLRMT, PON3, POPDC3, PPARG, PPM1F, PPP1R16B, PPP1R26, PPP2R5A, PPP3CB, PRCP, PRDM1, PRDM16, PRDM6, PRDM8, PREX1, PRKAA2, PRKAG2, PRKAR2B, PRKCH, PRKG1,
PROB1, PRPH2, PRR16, PRR29, PRRX2, PRSS12, PRSS2, PRXL2A, PRXL2B, PSG4, PSIP1, PTBP2, PTGER2, PTN, PTP4A3, PTPRD, PTPRE, PTPRQ, PTPRS, PXDN, PYGB, PZP, QPCT, RAB13, RAB15,
RAB38, RAB3B, RALB, RALGAPA2, RALGDS, RAP1GAP2, RAPGEF1, RAPGEF3, RAPGEF4, RAPGEF5, RARG, RASA3, RASA4, RASAL3, RASGRF2, RASGRP3, RASIP1, RASL10B, RASSF2, RBMX, RCAN1, RCN1, REC8, RELL1, REPIN1,
RFLNB, RFX8, RGL2, RGMB, RGS12, RGS3, RGS5, RGS7BP, RHOJ, RHOU, RHPN1, RNASE1, RND1, RNF114, RNF115, RNF128, RNF144B, RNF145, RNF182, RNF185, ROBO4, RORA, RPAP1, RRM1, RUNX3,
RXRA, S1PR1, S1PR4, SAMD4B, SATB1, SAYSD1, SBSN, SCARA3, SCARF1, SCGB3A1, SCHIP1, SCN10A, SCN5A, SCNN1B, SCUBE3, SDC1, SDC2, SDC3, SDCBP, SDR42E1, SELENBP1, SELENON, SELENOP, SEMA3A, SEMA3B,
SEMA3F, SEMA3G, SEMA6A, SEMA6B, SEMA6C, SEMA6D, SEMA7A, SEPTIN14, SERP2, SERPINB7, SFRP1, SGCZ, SGSH, SH2B3, SH2D3C, SH2D5, SH3BP5, SH3RF3, SH3TC1, SH3YL1, SHANK3, SHC2, SHE, SHISA3, SIPA1L2,
SIX1, SKA3, SKAP2, SLC12A7, SLC14A1, SLC15A3, SLC25A25, SLC25A27, SLC25A41, SLC26A6, SLC38A1, SLC38A6, SLC40A1, SLC43A3, SLC44A2, SLC45A4, SLC4A8, SLC9A9, SLCO2A1, SLITRK2, SLITRK4, SLITRK5, SMAD1, SMAD3, SMARCE1,
SMOC1, SMPDL3A, SNAI2, SNAP25, SNCA, SNCAIP, SNN, SNRK, SNTB1, SOAT2, SOBP, SOCS2, SOCS3, SOD3, SORD, SOX11, SOX18, SOX7, SOX9, SPAG5, SPARCL1, SPATC1L, SPATS2L, SPINK5, SPNS2,
SPOCD1, SPRY2, SPRY3, SPRY4, SPTBN2, SPTBN5, SQLE, SREBF2, SSBP2, SSTR1, ST13, ST6GAL1, ST6GALNAC3, ST8SIA4, STAB1, STARD8, STC1, STEAP1, STEAP1B, STEAP3, STK32B, STMN1, STMN3, STX1B, STX3,
STYK1, SULF2, SULT1C4, SV2A, SYBU, SYNE3, SYT12, SYTL2, TACC2, TADA2A, TAL1, TAMALIN, TBC1D1, TBC1D30, TBC1D8, TBKBP1, TBX1, TBX2, TBX4, TBX5, TBXAS1, TCEAL7, TCF21, TCF7, TCF7L1,
TEF, TEKT4, TESK2, TEX30, TGFB3, THEM6, THRA, TIE1, TIMP3, TIPE1, TJP2, TM4SF18, TMC6, TMC7, TMC8, TMCC3, TMED7-TICAM2, TMEFF2, TMEM108, TMEM119, TMEM132A, TMEM132B, TMEM158, TMEM163, TMEM200C,
TMEM235, TMEM255B, TMEM273, TMEM35A, TMEM88, TMSB15B, TNFAIP2, TNFRSF11A, TNFRSF19, TNFRSF1B, TNFRSF6B, TNFSF10, TNIP3, TNNC1, TNS2, TOX2, TP53I11, TP53INP2, TPST2, TRHDE, TRIB1, TRIM55, TRIOBP, TRNP1, TRPA1,
TRPC6, TSC2, TSC22D1, TSLP, TSPAN11, TSPAN12, TSPAN15, TSPAN18, TSPAN7, TSPYL5, TTLL11, TUB, TUBG2, TULP3, TUSC3, TYRP1, UACA, UBD, UBE2E1, UBE2E3, UBE2L6, UBE2R2, UHRF1, ULK1, USHBP1,
UST, VASH1, VAT1L, VEGFC, VSIG10, VWA5A, VWCE, VWF, WBP4, WDFY4, WDR91, WFS1, WLS, WSCD1, XRRA1, YWHAQ, ZBED1, ZBTB46, ZC4H2, ZDHHC22, ZDHHC7, ZFP36L2, ZNF146, ZNF184, ZNF22,
ZNF385D, ZNF395, ZNF436, ZNF496, ZNF521, ZNF596, ZNF695, ZNF853, ZSCAN2, ZSWIM5, ZSWIM9

Down-regulated or lower (969):
CPA4, PRMT3, NDFIP1, PSTPIP2, NRCAM, NCKAP5L, XXYLT1, PKP2, TNIK, TMEM168, ATP2C1, MS4A10, FREY1, STYX, PRKG2, MAPRE2, RHBDF2, MEST, CYRIA, OXTR, FOXG1, SETD3, EIF2A, GATA6, DPP4,
C2CD2L, SCG2, TMEM165, CYP2S1, PI4K2A, BHLHA15, IGF2, MINPP1, PEX19, P2RX1, ZNF850, COL1A2, ICAM1, CERKL, TSKU, C1S, LAMA2, PLOD2, ACER3, PRSS23, HOXD8, BPNT1, DYNLT4, ACOX3, ARAP2,
C5orf46, SPRY1, ITGA11, PLEKHG3, DEMA1, ULK4, TRIM62, SNX7, FECH, RDH10, CACNG8, CSGALNACT2, SCGB1D1, TMTC4, COBLL1, TMEM156, ZNF274, COL4A4, CDK17, PWWP2A, SVEP1, ITSN1, ADPGK, ATP13A2, KRT17,
LTBP3, IL18BP, SCFD1, EDN1, IGFBP3, UCK2, HHIPL1, C5orf63, MGARP, GALNT10, ITGA4, IL1B, SVIP, GSPT1, KLF5, LPXN, CRLF1, FILIP1L, NLGN4X, BET1, FMNL3, GULP1, SULT1E1, ABTB2, TRAPPC10,
NBPF3, SRGN, POGLUT2, AIFM2, CADM3, RPN1, ARHGEF18, RHOBTB3, STXBP6, SP140L, MTMR2, GPAT2, EML2, KLHL4, H3-5, CBX6, ABCB6, CGREF1, PDE10A, LACTB, CXADR, FRMPD4, CSMD2, JDP2, TMEM178B,
TMTC1, CEP170B, RRAS2, SLC25A15, ZNF134, TK2, TOR1AIP2, SHOX2, MYH4, VDR, TEX2, CCPG1, AOPEP, TIPE3, PIP4K2C, MOGAT2, PYROXD2, ITGB5, PHF10, EHHADH, PRNP, RRBP1, PTGR2, PYROXD1, C3,
NEDD9, PON2, CYP26B1, NEBL, KIF26B, RAD23B, RNF207, XBP1, SLC22A5, LOX, SLC22A23, DIS3L, NXF3, ALDH1A2, LRRC8A, SLC39A14, SSC5D, PLXNB2, CCL26, CAPZA1, MMP14, ADCY8, SOX17, PARP8, SGK1,
IKBKE, PNMA2, SLIT3, GPRC5A, ARHGAP9, FHL2, RARRES1, AJUBA, APCDD1L, KRT18, ITGB6, TIAM1, JADE2, PIEZO2, PFKP, LOXL3, PRR15, NSG1, PDCD1LG2, APBB2, P2RX5, STC2, PTGIS, PPHLN1, CD274,
ITM2A, SLC1A3, ANGPTL4, GPX7, MYADM, CCDC80, PLS1, PNMA8A, TGFBI, SLC19A2, ATP2A3, PACS1, MFSD1, MOCOS, CSF1, ENOSF1, MCC, SEC22B, CNTNAP3C, EEF1AKMT3, MOK, DDAH1, DLC1, ZNF215, CMKLR2,
ARHGDIB, MYH2, SCN1A, TMEM106A, PDLIM5, HSF2BP, LOC102724428, ELOA, VMP1, COL3A1, STAMBP, CCNYL1, RGS4, PRUNE2, PCGF5, MYH13, AP1S3, SLC46A3, ATP13A3, WNK4, ATP8B3, GPHN, ADGRE5, CYBRD1, PAPPA,
RPS10-NUDT3, DGKI, NAAA, PADI2, M6PR, HHAT, NHSL1, CARD11, ZNF641, PRR5L, RHPN2, GATA4, DESI2, PDE4A, BGN, SUN3, HCAR2, RPSA2, BDNF, MRC2, OBSL1, PLK3, RAB3IP, DTD2, LRRC38,
MYO1E, CXXC1, TMEM45A, ZNG1A, ETS2, FUT8, RFTN1, ADAM12, NPPB, PTER, CALD1, SSR3, ST14, HIC1, DDR1, EMB, PGRMC2, SRP54, PICALM, SORT1, KRT81, COPG2, AGPAT3, KSR1, DNAJB9,
HIF3A, KLHL26, IRS2, GAL3ST3, ZNF568, AEBP1, CFH, MYRF, PLXDC2, COL1A1, FBLN2, VEPH1, GRIA3, ACTN1, SPANXN3, DAAM1, BZW1, ERO1A, CLIC4, ACSL1, PACSIN2, UBE2J1, PHYKPL, PLA2G4A, GRIK5,
HSP90AA1, PAWR, OLR1, ERCC6, UBLCP1, COL8A2, TSKS, ZNF586, GCNT1, SEL1L3, ITGAV, CLK4, ADAMTSL3, PSMD12, PER1, ZNF154, NUDT16, CCIN, GABRE, MAP2K1, FASN, RECK, SEMA3D, PCED1B, HAND2,
IFNAR2, FSTL1, EVI5, TPBG, FASTKD5, ESPNL, TM2D2, HEPH, CEPT1, KEL, EFNA5, DDIT4, SHC3, NUAK1, SLC22A31, FBXL18, A4GNT, COL4A1, SNX24, DKK1, ANXA7, CDH10, HSP90B1, SYVN1, B4GALNT1,
SGPP1, SUGCT, AP5B1, ERBB4, F2RL1, CLSTN2, RRP15, SEZ6L2, SFRP4, HYKK, ARAP3, OR2W3, DRP2, CDH2, P4HA3, UBXN2B, PCDH10, CCDC8, SMAD7, MAOA, SYT14, FKBP5, LASP1, ETF1, PRKCG,
HYOU1, APOL2, ADAM10, TBX18, SLC39A11, BLTP3A, ADARB1, EXOC6B, SEMA3C, ELOVL5, DOK4, SLC12A4, MARCHF4, CDH6, MICB, GALNT2, FBXO32, EBF3, COL4A2, RWDD2A, SREBF1, PALLD, CMPK1, GPC4, MEF2A,
ITGB8, ARPC4-TTLL3, SELENOV, SLC22A3, MRTFA, TLR3, SSR1, TNFSF4, IFI44, MFN2, CNTN1, GRIN2D, SEC61A1, SLC25A21, NAALADL2, PTTG1IP, TNS1, PLP1, BNC1, ABHD15, EZR, MYPN, SERAC1, POLR3G, UFM1,
PLEK2, SULF1, ERLEC1, NYNRIN, GALC, TFAP2A, GFI1, FGF13, GLIPR1, BCL2L13, PADI1, ZNF175, FAM177A1, GAB3, GOLM1, SPATS2, JPT2, HHIP, L2HGDH, PHLDB1, ABHD4, SIRPA, PMEPA1, SH2D4A, ENC1,
DAPK1, HRNR, MTHFD2, ARHGEF10, TSPAN14, FAM3C, EXT2, CAMK1D, RASA2, COL5A1, YES1, HSPB7, MARCHF10, CLMN, UNC13B, SLC26A2, TGFB2, SLC2A1, NIPAL1, KCNK6, COLGALT1, MEDAG, IL6, TM7SF3, ALCAM,
BASP1, HSPA5, PTGDS, RARA, CAP1, SLC3A2, WDR41, BDH1, SMOC2, EXOC7, PDGFC, ARF4, MFAP3L, PTPN20, SPECC1, MYB, RNF170, NFE2L2, SEC14L2, ALDH3A2, ST3GAL5, TNFAIP6, MLLT11, ARSG, SMIM29,
AGTPBP1, ST6GAL2, HPS5, CLN5, SIPA1L1, RND3, ANKRD50, NCOR2, SLC25A43, RPL9, SP100, PPP1R3C, CDK14, TYRO3, ECHDC2, TSC22D3, SLAMF7, FAH, LPCAT2, VIPR1, FUT4, TOM1L1, IARS2, PCK2, ZFPM2,
SEPTIN6, UNC5B, EDIL3, POSTN, PSAT1, WNT2B, SLC7A2, ERI1, IMPA1, TUFT1, MXD1, B3GALT2, LPIN3, TMEM87B, SNAP23, FBLN5, SULT1B1, TMED2, CLDN1, SACK1G, PDPN, TENM2, IKBIP, PLSCR4, HOXD3,
B4GALT1, TM6SF1, IKZF2, EPHB6, ALDH1A3, HSPB8, ACO1, LGR4, CD24, PNPT1, SLC38A3, P4HA1, XPNPEP3, NCSTN, EDA2R, NEGR1, PTPN1, TSTD1, GDF6, CORO2A, SERPINA3, NRBP2, NFIB, TMEM237, PPP3CA,
DHDH, ADGRL4, ZFAND5, SRPX2, CECR2, DMD, TTC7A, NUDT18, MYH1, NEK7, ZFHX4, MAP3K8, DIO2, COL8A1, SLC16A3, STK38L, SNAI1, DPH3, CMBL, TIPARP, CENPN, SS18, UBASH3B, FBXL13, ANKRD44,
OLIG3, C1orf198, PGM3, PCDH9, INSIG2, ADRA1B, PTGS1, TIGAR, TDRD7, ARMC8, TMEM171, CCN2, NT5DC1, EPGN, RIPK4, ATL3, PCDHB11, SMAD2, ZNF185, NAP1L2, PLAT, AP4B1, MMP2, EPB41L1, IGFBP7,
GBP1, TTYH2, AMIGO2, SERPINE1, MPPE1, SGCE, PSD4, EPDR1, OXCT1, ERGIC2, SLC20A2, PLPP6, MPZL1, RAD52, CLIC3, SYCP2, DNAJC6, SPINT2, TBX15, ARHGEF5, ZXDB, DPYSL3, COX15, LANCL2, CTAGE1,
NOL6, CELSR1, FURIN, ULBP2, PTGS2, GSTT2B, PPP1R14A, GSTM1, FSTL3, PROC, NBPF10, SWAP70, EPHA2, TMEM178A, RTL10, PPP1R13L, NIPA1, ERAP2, ASS1, CCDC68, PRAG1, DLG1, ASPN, RUNX1, SLC7A5,
OVCH2, RUSC2, UAP1, POFUT1, AP1G2, PDGFRA, MDFI, MMP19, ZHX2, PSPH, AMZ1, PLEKHA2, NRXN3, GPR65, TRPM4, EFEMP1, LAMC2, STK36, FIBIN, SLTM, TSPAN13, NOX4, KRT8, DOK7, UNKL,
SEC24C, SFXN2, SCARB1, NFIA, SCN3A, TCF7L2, PLPP4, PITX2, TAGLN, MEGF6, LRP12, RFLNA, ADAMTS1, GUCY1A2, GPRC5B, PNKD, AK4, RDH14, ATF7IP2, ADAM19, WDR1, RAB11FIP1, LRP10, RIMS1, SPARC,
UGCG, GRM7, SAR1A, GABBR2, LDHA, H3-7, RSPRY1, LEPROT, STK24, TFPI2, ARHGEF28, SERPINE2, KCTD20, P4HA2, SLC11A2, CCNA1, SLC25A20, DACT1, CXCL10, YIPF5, DSE, SLC35F3, SYNPO2, STAT3, RCAN2,
ACTA2, ACTR3, IL1A, ABCA2, FAM120C, ARHGEF7, SHTN1, MFSD6, CLDN14, HOXD4, CYRIB, MN1, ANKRD1, CREG1, LMCD1, PNPO, LRP5, POLR1G, POLR3D, VSTM2L, ENOX1, YWHAZ, PTPRU, MAP1LC3B, GRAMD2B,
BEX2, OSTM1, PVR, PRRG1, CTPS1, CPNE7, ANK3, ZNF334, MDM2, TGM2, CDC42SE1, POFUT2, ANTXR1, SLC25A37, DEGS1, TLR4, ARSK, KCNT2, DSC3, TMPRSS4, GLMN, LIN28A, ABITRAM, EXTL1, LRRC15,
RABGGTB, FER1L6, CRACR2A, NPTX2, LFNG, EPHA3, LARGE1, C5orf15, PCDHA4, CDC42EP2, ISG20L2, GADD45B, PTX3, IRAK3, DUSP12, PATJ, CD58, MATN2, CPT1A, DNAH8, APLP1, BAIAP2L1, CAPRIN2, REXO4, GAREM2,
HAPLN1, NPTN, STK39, SYT15B, TNK2, RPS6KA2, PTGFRN, ZC3H12A, BICC1, TMEM50A, RNLS, DPP9, TBX20, FERMT2, RBMS3, ANGPT1, UXS1, NF2, RNF150, TMEM167A, NANOS1, SIRAL2, METTL2A, USB1, WT1,
DHRS3, SUN2, CPPED1, JAK3, MELTF, AGFG1, ARHGEF3, B3GNT2, EPSTI1, STXBP2, BMP4, MICAL2, MSRB3, SERPINA5, MCFD2, CD200, LYPD1, CACNG6, FOXC1, SIM2, RMND5A, C6orf120, B3GALNT2, KBTBD8, ZYG11A,
USP17L2, OTULINL, PAPSS2, SYNPO, SUSD6, ABCA8, TFEB, NOTCH2NLB, MYH8, METTL2B, THBS1, EPS8L2, MFAP5, ARMC9, HERPUD1, NQO2, SCD5, ADORA2B, CCDC47, KBTBD11, BHLHE40, GLIPR2, RBMS1, AGRN, UBXN10,
TSPAN31, CCDC85A, TRPV6, SPATA21, TMEM164, LMOD1, PGM2, ANXA8L1, VANGL2, FERRY3, MTMR11, CYP4V2, KIF21A, FNBP1, SKIL, DIAPH3, CCL20, CRYZ, ADCY7, LIMA1, PLEKHA7, RAB22A, ADAMTS15, MYO18B, ZBTB16,
SPOCK1, TXNRD1, ANKLE2, CNTNAP3, THNSL2, CILP, GGCX, RAC2, TRIM58, ADAM9, PLK2, FZD8, TPM1, KRT7, NTM, PDLIM3, CSRNP1, LITAF, NPIPB5

Set: GSE233679 12 V 2 NICOTINAMIDE HUMAN
Study: GSE233679
